Proteasome Protein Composition PMID16615899
Mus musculus, Enrichr library HDSigDB Mouse 2021

Study: PMID:16615899
Set type: gene signatures collected for Huntington's disease research
Resource: https://www.hdinhd.org/

Genes (42):
Apoa2, Abhd14b, Cyb5a, Psma5, Eif4a2, Sult1a1, Psmb1, Rgn, Prps1l1, Tpt1, Aldob, Fasn, Stard10, Aldh9a1, Stip1, Psme2, Psmd14, Gys2, Nme1, Sod1, Psma2, Gnpnat1, Khk, Ap2a1, Scamp3,
Psmd7, Gnb1, Gak, Ppia, Qprt, Psma6, Nme2, Gykl1, Sec23b, Rpl3, Dpys, Psma1, Copb2, Ass1, Psma7, AW551984, Prrc1
